Organism: Mus musculus
Source: Enrichr library RNAseq Automatic GEO Signatures Mouse
Set type: genes differentially expressed between conditions of a GEO RNA-seq study

Up-regulated or higher (250):
Snrnp25, Vcan, Pkm, Plekho2, Ikzf1, Ogdh, Nrg1, Cybb, Scamp2, Bnip3l, Dchs1, Slc39a1-ps, Ahsa1, C2cd3, Nedd4l, Pfkfb4, Bnip3l-ps, Arfgef3, Kdm3a, Pou2f2, Lrrc45, Il1rap, Kif3b, Washc2, Kifc3,
Zfp36l1, Hk2, Pgrmc1, Impdh1, Ppib, Ccr5, Gabbr2, Was, Egln1, Alkbh5, Akt1s1, Fkbp15, Tbc1d17, Rabl6, Scd3, Cxcl14, Zcwpw1, Gna14, Tnip1, Ppp4r1, Emilin2, Stac3, Fads2, Itpk1, Gm8355,
Bdh1, Phf19, Gpr85, Chst2, Naip2, Fastk, Hk1, Slc16a3, Srrt, Atosb, Ampd3, Rbm38, Mlec, Btbd6, Cfl2, Slc12a9, Fads1, Dcaf12, Pcyt2, Slc2a3, Hsph1, Homez, Kctd12, Gm15725, Ppm1g,
Zfp574, Zbtb7b, Igsf6, Slc35b1, Dpyd, Tbc1d9b, Adcy7, Tmem245, Phf14, Ctsz, Gm9436, Anxa2, Insig1, Neto2, Irak1, Sfmbt1, Septin4, Sec61a1, Hk3, Gm15604, Egln2, Arhgap30, Tcaf2, Sqle, Gm5637,
Zdhhc20, Pbrm1, Batf, Gm5537, Rgs14, Akap13, Rnf34, Aldh16a1, Bicdl1, Csf1r, Gng10, Irak3, Nrn1, Hsp90aa1, Dgkz, Hsf1, Gnai2, Ldlr, Galnt2, Tjp2, Dynll1, Cdc25a, Rgl2, Zdhhc16, Gps2,
Rab15, Gm11814, Ripor2, Cic, Usb1, Gm5510, F13a1, Tcaf3, Chpf, Mmp9, Ncln, Ufd1, Socs1, Steap3, Slc43a2, Elovl1, Itga7, Wdr1, S100a10, Foxm1, Hdac4, Dock4, Mex3d, Gm37784, Zfp592,
Maz, Stard3, Limk2, Lss, Ehbp1l1, Lrrk1, Ncoa5, Ubn1, Rnf149, Bltp2, Cd163, Gys1, Tbc1d30, Ptpn2, Sec23a, Rassf2, Slc6a8, Cabin1, Pbxip1, Retreg2, Mtmr4, Thbs1, Dhcr24, Itpr2, Ccnd3,
Kif1c, Ubac1, Map3k6, Gm13437, Pofut4, Gnb2, Slc4a2, Csnk1g2, Laptm4a, Slc7a8, Cyp51, Mafb, Rrm2, Zbtb18, Nt5dc2, Aup1, Gm6157, P2ry2, Aif1, Niban2, Dcaf6, Eif4g1, Hspa1b, Acot11, Spats2l,
Lrrk2, Olfml2b, Dgcr8, Map3k11, Plod1, Dag1, Cyp1b1, Tnrc6a, Rgl1, Asph, Stat6, Clptm1l, Gm15936, Polr3h, Pi4kb, U2af2, Ehd1, Map3k3, Arhgef11, Vim, Gm16439, Cep250, Rhobtb2, Mea1, Slc39a1,
Cd36, Hspa2, Ppp1r18, Dnajb11, Pgm2, Bmal1, Slc2a1, Stxbp5, Tbx18, Itpr3, Lrp1, Sdf2l1, Inppl1, Gm5763, Ptprj, Stat3, Pdia4, Pim1, Plxnc1, Wdr62, Ints3, Hspa8, Gm37348, Tex261, Sod2

Down-regulated or lower (250):
Cntn4, Septin6, Eif2a, Csnk1a1, Pdcd4, Gm7424, Eif2s2, Itm2c, Fos, Mmp2, Ech1, Wars1, Hspa9, Cbx4, Pck2, Gm6024, Eif1, Gle1, Xbp1, Ank2, P2rx1, Ahcyl1, Trp63, Prdm8, Gm7901,
Eef2, Elovl5, Dcun1d5, Grb10, Btf3l4, Gm7666, Gm12912, Scn4a, Rps3a3, Pxk, Far1, Mthfd2, Eif3m, Slc7a5, Cbs, Slc31a1, Ntsr1, Cdc50a, Cstf3, Egr4, Kif21b, Rgs16, Zeb1, Tcea1-ps1, Gm11488,
Lonp1, Eef1a1, Kifap3, Ogt, Rpl35-ps1, Cap2, Eif3d, Gm6548, Ankrd13c, Gm13337, Rnf41, Smyd3, Timp3, Hnrnpu, Pkd1, Irf8, Cat, Uxs1, Stc2, Nap1l1, Socs3, Eif3c, Exoc4, Btaf1, Rbck1,
Ccpg1, Vasp, Bckdha, Sema4a, Gclm, St3gal3, Mtrex, Zfp521, Fosb, Rhob, Ncoa7, Sesn2, Vapa, Xrn2, Tars1, Aga, Cyp2r1, Kdm4a, Pstpip2, Iars1, Eif3l, Bsn, Prex1, Vldlr, Gm14868,
Pdzd7, Slc39a14, Lcp1, Col9a2, Flrt1, Slc6a9, Mgat4b, Shmt2, Ajuba, Gm9294, Ttc39b, Selenot, Fam107b, Cacna1a, Txndc9, Gm5385, Tnfaip2, Sel1l3, Ptp4a3, Ncstn, Zfp36, Plagl2, Fyn, Herpud1, Snrpn,
Slc30a9, Asns, Chac1, Sytl1, Dusp1, Armc9, Bin2, Tube1, Psat1, Slc7a11, Sars1, Plek, Gpcpd1, Slc39a3, Trib1, Cars1, Rsl24d1, Nars1, Stk10, Dpm1, Gm15544, Gpt2, Mid1ip1, Egr2, Mark3,
Eef1a2, Pbx3, Jund, Sinhcaf, Cadm1, Kcng1, Gm5424, Gabarapl2, Gm5320, Gm12112, Gm38393, Gtpbp2, Mthfd1l, Tm6sf1, Gm14270, Gm14143, Gm8577, Rnf139, Jdp2, Gm7823, Aars1, Map1b, Marchf7, Gm7434, Ccnl1,
Mars1, Pgd, Arf1, H2-K1, Pycr1, Pus1, Drosha, Pnn, Atf5, Ccl5, Rogdi, Lrrc3b, Gm2223, Dpy19l1, Aldh1l2, Pabpc2, Rpl12-ps2, Gm4925, Tcea1, Cyb5r3, Yars1, Pde4b, Gucy2f, Gm9396, Akr1c20,
Vegfa, Fhl1, Htr7, Ccz1, Atf4, Eif4ebp1, Nr4a2, Slc3a2, Egr1, Itgal, Tent2, Nol4l, Inpp4b, Arhgap15, Vat1, Spry2, Xpot, Mlxipl, Gm11224, Mpz, Gm13461, Supt4a, Lratd2, Dbf4, Phgdh,
Eprs1, Nsmaf, Rabgap1l, Sephs2, Gars1, Klf6, Ptprf, Lars1, Gm5049, RP23-120M17.1, Drd5, Pccb, Gm15223, Egr3, Ass1, Nfe2l1, Luc7l3, Gadd45a, Ca2, Cmip, Rpl3-ps2, Gm7468, Anp32a, 1110032F04Rik, Tcf12

Set: State M6A Demethylase Alkbh5 GSE128574 2
Study: GSE128574
